Organism: Homo sapiens
Source: Enrichr library LINCS L1000 Chem Pert
Set type: genes differentially expressed after treatment with a drug or compound
Resource: https://clue.io/

Up-regulated or higher (113):
- CS (citrate synthase)
- ACAA2 (acetyl-CoA acyltransferase 2)
- ALDH7A1 (aldehyde dehydrogenase 7 family member A1)
- DRD1 (dopamine receptor D1)
- CHRDL1 (chordin like 1)
- CCKBR (cholecystokinin B receptor)
- EMG1 (EMG1 N1-specific pseudouridine methyltransferase)
- FOSL2 (FOS like 2, AP-1 transcription factor subunit)
- COL4A3 (collagen type IV alpha 3 chain)
- PRKCQ (protein kinase C theta)
- ELP4 (elongator acetyltransferase complex subunit 4)
- DKFZP434A062 (uncharacterized LOC26102)
- DMAC2 (distal membrane arm assembly component 2)
- ITPR2 (inositol 1,4,5-trisphosphate receptor type 2)
- HMOX2 (heme oxygenase 2)
- KLHL26 (kelch like family member 26)
- CCT8L2 (chaperonin containing TCP1 subunit 8 like 2)
- ATP6V0A1 (ATPase H+ transporting V0 subunit a1)
- ARID1A (AT-rich interaction domain 1A)
- NR4A2 (nuclear receptor subfamily 4 group A member 2)
- ITGA4 (integrin subunit alpha 4)
- ALB (albumin)
- CCZ1 (CCZ1 vacuolar protein trafficking and biogenesis associated)
- NRG1 (neuregulin 1)
- PKP3 (plakophilin 3)
- AKR1C2 (aldo-keto reductase family 1 member C2)
- IDS (iduronate 2-sulfatase)
- CLASP2 (cytoplasmic linker associated protein 2)
- KIF5C (kinesin family member 5C)
- HOMER3 (homer scaffold protein 3)
- ADAMTS13 (ADAM metallopeptidase with thrombospondin type 1 motif 13)
- CHCHD7 (coiled-coil-helix-coiled-coil-helix domain containing 7)
- VCAM1 (vascular cell adhesion molecule 1)
- KCNQ1 (potassium voltage-gated channel subfamily Q member 1)
- ITPR1 (inositol 1,4,5-trisphosphate receptor type 1)
- DENR (density regulated re-initiation and release factor)
- CGREF1 (cell growth regulator with EF-hand domain 1)
- HSPH1 (heat shock protein family H (Hsp110) member 1)
- SNX6 (sorting nexin 6)
- DNMT3L (DNA methyltransferase 3 like)
- VWA7 (von Willebrand factor A domain containing 7)
- ANGEL2 (angel homolog 2)
- IGHM (immunoglobulin heavy constant mu)
- GNAI2 (G protein subunit alpha i2)
- ITGB4 (integrin subunit beta 4)
- PRCP (prolylcarboxypeptidase)
- P4HTM (prolyl 4-hydroxylase, transmembrane)
- EIF2D (eukaryotic translation initiation factor 2D)
- COPS7B (COP9 signalosome subunit 7B)
- ANK2 (ankyrin 2)
- ARG2 (arginase 2)
- DNAH3 (dynein axonemal heavy chain 3)
- NFIB (nuclear factor I B)
- CALCRL (calcitonin receptor like receptor)
- PLAAT2 (phospholipase A and acyltransferase 2)
- IL12A (interleukin 12A)
- NPY (neuropeptide Y)
- MLLT11 (MLLT11 transcription factor 7 cofactor)
- PTPN21 (protein tyrosine phosphatase non-receptor type 21)
- PTMA (prothymosin alpha)
- BPESC1 (blepharophimosis, epicanthus inversus and ptosis candidate 1)
- RASA1 (RAS p21 protein activator 1)
- CAPRIN1 (cell cycle associated protein 1)
- CH25H (cholesterol 25-hydroxylase)
- AP3S2 (adaptor related protein complex 3 subunit sigma 2)
- BAX (BCL2 associated X, apoptosis regulator)
- BCKDHB (branched chain keto acid dehydrogenase E1 subunit beta)
- REEP4 (receptor accessory protein 4)
- ETAA1 (ETAA1 activator of ATR kinase)
- ATXN10 (ataxin 10)
- ALDOB (aldolase, fructose-bisphosphate B)
- CCNA1 (cyclin A1)
- C11orf71 (chromosome 11 open reading frame 71)
- CD8B (CD8 subunit beta)
- XK (X-linked Kx blood group antigen, Kell and VPS13A binding protein)
- COL1A1 (collagen type I alpha 1 chain)
- NEU2 (neuraminidase 2)
- APIP (APAF1 interacting protein)
- SYNRG (synergin gamma)
- POU3F2 (POU class 3 homeobox 2)
- DPT (dermatopontin)
- ELK1 (ETS transcription factor ELK1)
- PAGR1 (PAXIP1 associated glutamate rich protein 1)
- FRS2 (fibroblast growth factor receptor substrate 2)
- COPS8 (COP9 signalosome subunit 8)
- PRNP (prion protein (Kanno blood group))
- ZSCAN32 (zinc finger and SCAN domain containing 32)
- CPN2 (carboxypeptidase N subunit 2)
- CRH (corticotropin releasing hormone)
- DBH (dopamine beta-hydroxylase)
- NSG2 (neuronal vesicle trafficking associated 2)
- GORASP2 (golgi reassembly stacking protein 2)
- RNH1 (ribonuclease/angiogenin inhibitor 1)
- DST (dystonin)
- NR2F6 (nuclear receptor subfamily 2 group F member 6)
- H2AX (H2A.X variant histone)
- TEDC2 (tubulin epsilon and delta complex 2)
- HUS1 (HUS1 checkpoint clamp component)
- BIRC2 (baculoviral IAP repeat containing 2)
- GBE1 (1,4-alpha-glucan branching enzyme 1)
- FUT9 (fucosyltransferase 9)
- LRPAP1 (LDL receptor related protein associated protein 1)
- SCRN1 (secernin 1)
- TBC1D1 (TBC1 domain family member 1)
- NPHP4 (nephrocystin 4)
- MPIG6B (megakaryocyte and platelet inhibitory receptor G6b)
- AKAP8L (A-kinase anchoring protein 8 like)
- POGLUT2 (protein O-glucosyltransferase 2)
- AOC3 (amine oxidase copper containing 3)
- CDKL3 (cyclin dependent kinase like 3)
- BNIP3 (BCL2 interacting protein 3)
- CCNA2 (cyclin A2)
- KCNF1 (potassium voltage-gated channel modifier subfamily F member 1)

Down-regulated or lower (92):
GOLGB1, SGF29, ARHGAP15, IDH2, LPGAT1, CALU, PRDX6, CDKN1C, ARHGAP25, HFE, CD40, GPAA1, GHITM, VPS72, ERGIC3, ZRSR2, SESN1, JMJD6, ASGR1, GNPDA1, FASLG, POLD4, CDV3, CACNA1I, CDHR1,
AKR1C1, DAXX, CD84, KDELR2, NOX4, PCM1, AIMP2, PUS7L, ABCC6, CASP10, TUBB6, DPM3, IL15, GUF1, BLZF1, DPP6, ELK4, AASDHPPT, TNFRSF4, ANAPC5, CALML4, PGRMC1, HLA-DMA, ZNHIT1, URI1,
CLN3, FHL2, ZP2, BCR, ARID3B, BLK, ARIH2, ZNF839, USP14, RFX5, ZPBP, CCNF, ALX3, CUL9, ADCY3, COMT, TSPAN4, LYRM1, ZNF93, B3GALT1, FGA, POLR1HASP, SH3BP5, ACYP2, ACSF2,
ZNF84, XBP1, BAHCC1, SNHG20, MAPKAPK2, ELF5, FKBP4, DMAC2L, APOBEC3G, CHD3, RGS10, ZSCAN12, HS3ST1, ZNRF4, RPAP1, CALM1, HINT1

Gene list: CPC008 A549 6H-vu0415556-1-10.0
